A-Netherlands-602-2009(H1N1)_12Hour_None_GSE40844
Homo sapiens, Harmonizome dataset GEO Signatures of Differentially Expressed Genes for Viral Infections

Study: GSE40844
Link: http://www.ncbi.nlm.nih.gov/geo/query/acc.cgi?acc=GSE40844
Set type: virus perturbation
Association: gene-virus associations by differential expression of gene following viral infection
Measurement: gene expression by microarray

Increased expression (300):
CAHM, PCNP, CFAP53, IL18, IFIT5, LDHAL6B, ALDH3B2, LOC100133131, DNAH12, LOC729652, BNIP3L, XAF1, NDUFB6, HES4, LOC100507639, FHL5, SPTLC1, SLC17A8, POLR2M, IFIT2, ADIG, BATF2, LOC100506473, SACK1E, LEAP2,
RTP4, CNOT6L, IFI6, H3-3A, UCHL3, ACTA1, PRDX3, DRD5, NMRK1, IFIT1, TMEM45B, SNAI1, MX2, GOLGA6L6, CXCL11, CRYAA, IFIT3, UGGT2, KRT71, MPZ, LOC100507165, LAT, FGF18, DERL2, TERB1,
IQUB, IFI27, ATP5ME, SYNPO2L, ZC3H12D, TF, OCIAD2, ITGB1BP2, TMEM60, HTR4, SPMAP1, CALML4, OASL, UBE3A, SPAG6, TKTL2, MOCS2, KCNA2, ECM2, POTEB, KIAA1143, LINC00467, DDR2, MYO1F, USP18,
PYHIN1, PLN, KRT2, DTWD1, ZBP1, CUL5, RAB9BP1, UBE2B, CCDC138, KRT13, DCUN1D5, CXCR4, CRYGS, RICTOR, LIMS1, ZDHHC15, RFPL2, AGER, GSTT4, PTS, CCL5, ARL1, SP3, FAM27E5, APOA5,
AMY1C, TCIM, FOS, CREB3L2, TDRD7, PLSCR2, SPDYA, DUSP6, ASCL1, OAS2, DHRS9, RDH14, TMEM132B, PSMB2, LRRFIP1, C1orf53, CXCL10, OGA, SERPINE3, MAGOHB, RPL21, ISG15, CCR1, SAMD9, RSAD2,
DCTN6, KLB, KRTDAP, SETD9, SERTAD4BP, ARPC4-TTLL3, TBCE, GNPDA2, CARINH, HEXIM1, CPLX4, EPYC, GCA, H3C1, SDR9C7, CHRNA1, OBI1, ESR2, DOK3, IL13, IKZF4, RFPL1, CENPQ, CH25H, ACYP2,
METTL21A, LOC100128988, GTF2H5, AOC3, TMEM31, BST2, LRTOMT, ADAMTS10, CXCL5, TENT5A, TAF7, GAD1, GNRHR, C1GALT1C1, GNL2, PPBP, TMED6, WFDC11, TIMM8B, COL9A3, CBX3P2, LSM3, CCL4, TMPRSS11B, RASGRP3,
DTD1, SRARP, HSBP1L1, PRKAB2, DYNLT1, CCDC59, DPPA5, CENPW, AVIL, RGS11, RCSD1, TSSK2, HPRT1, VEGFD, TUBD1, MSH4, CHMP4A, IFNB1, PCDHGB1, EID2B, CFHR3, ZNF644, DNAH14, SRSF7, ZSWIM6,
TAFA1, PSPC1, BTNL2, PNPT1, MUCL3, CYLC2, DUT, PRND, IL12B, TMEM140, FGFBP2, BUB3, MYL1, MGST3, TNMD, HSD17B11, ALDH1A3, CASP5, HYPK, CTCFL, KCNJ5, FLJ33534, GREM2, SMC6, FAM209B,
TRIM43, TNFSF13B, ARMC1, PI15, PCLAF, PLGRKT, HAUS1, BCCIP, AMPD1, SDCBP, TNF, MKKS, CRYBB2, PRO2012, PHYH, C19orf73, ATP5MK, BRWD1, TMSB15A, ANKRD20A8P, MUC7, CD22, GKAP1, COL5A2, PPP1R10,
SPMIP6, ARGLU1, KLRA1P, GBP5, IFITM1, ESD, LOC100505841, PPIB, COL11A2, REC8, KRR1, TPTE, ZNF24, IFI44L, RPS6KB1, ZNF473CR, MLF1, NMNAT2, FSAF1, TAF9, LGALS8, SAXO2, ELOVL3, PRPH, FRMD7,
IRF7, ZCCHC9, TPRX1, IL7, NDUFB9, LOC100130476, LOC401098, CETN4P, FUT6, PDPN, GABPB1-AS1, VMA21, SECISBP2, LOC145837, SPDYE1, OAS3, URB1-DT, RPF1, ITGB3BP, LRRC3B, NDUFA7, AVPR2, ZNF22, SLC9B1, PPM1K

Decreased expression (300):
TRPC5OS, GTF2I, PLTP, RAD9A, LOC100506469, DNASE1L2, GALK2, HSD17B7, DLG5, ASAP3, RGS14, ARHGAP1, CLSTN2, TBL1XR1, PLEKHM1, ZNRF1, COPG1, LINGO2, CALCOCO1, SNX33, KBTBD12, LARGE1, IMMT, PDE3B, MXD4,
APOBEC3C, LOC100506014, LGALS13, LRRC2, FAM228A, GIT1, CACNG2, S100A11, DOC2A, OLFML3, SRCAP, DUSP10, SIRT4, STAT3, KCP, MAST3, FRMPD4, ENOX1, ATG7, EPN1, MYO18A, GAB1, CRACDL, LY6K, FOXM1,
SLC38A10, CTDSPL, ZNF564, FMNL3, PRKX, TLR8-AS1, UBE2J2, SLC9A8, MAP3K12, MFAP3L, LAPTM5, MTMR14, FMO3, TADA2B, PLEKHH2, PLEKHF1, TMEM41A, RIMBP2, ODF2, ZBTB34, RALGAPA2, TOLLIP, DENND2C, CC2D1B, KIRREL1,
GLI3, MDGA1, CALHM2, WNT5B, TRAV12-2, HFE, FLVCR2, NBR2, AKAP5, TRPM8, ZHX3, TTC29, SLC26A6, ARSG, LOXL2, SEPTIN5, CLCN3, ANKRD13C-DT, CYP7B1, EIF2AK4, CAMKK1, SLCO3A1, CORO2B, GJA10, PRORP,
TMEM231, APOB, RETREG2, POC1A, CXCR6, CHAD, ATP8B2, CCND2, TCAF2, SUFU, GATA4, MYO9B, CLIC1, SHF, GABRB1, EPOR, GRHL3, VSTM4, TMEM63B, TRPM1, RAB30, KCNK6, HDC, UMODL1-AS1, NUP210,
YIF1B, RERE, SKIDA1, CASP2, AQP12A, SPATA2, DMD, KDM8, CYBB, SLC39A14, PPARA, RBMXL3, ABCA2, CLASP2, NOS1AP, TIMP4, PSMD1, PSME4, HSD17B2, ADGRE5, GDF10, ASB7, CSDE1, ELAVL4, PAX6,
SYTL4, TTLL1, ARMH1, KLK5, RPS2P32, KALRN, LYPD3, QRSL1, ZNF469, EDARADD, POGK, CLEC12B, STX11, PYGL, TTLL11, PPP2R5A, NTN1, CBFA2T2, CAPN10, ANKMY1, CT47B1, LOC642852, PDGFD, RNF175, SEPHS1,
CA7, WBP11, ZNF41, SIRPD, LRIT2, STAT5A, DRC3, APLP2, CD276, CHST3, PTGFR, CYB5D2, ENTREP1, VDAC1, RNF144B, LOC100507419, ZNF490, TBC1D9B, USP3, CADPS2, WIF1, MR1, HES2, PDCD1LG2, CYP27A1,
EIF4EBP2, GJB5, TEX35, S100A1, PROK2, CLCF1, SRGAP3, RBM4B, RAD51B, MAT2A, FLYWCH2, TJP2, PABPC4, ZCCHC24, GOLGA2, SH3GLB2, CCDC85C, NPEPL1, MMP9, PTPRF, TGIF2LY, ADCY9, TUBGCP4, GPR3, ACY3,
MICB, CCDC92, VN1R3, FKBP5, KDM3A, PRSS22, LINC00515, GEMIN4, HSPB2, FGFR1, ST3GAL2, NXNL2, GOT2, GIMAP4, RRAGB, LINC01600, IQGAP1, STXBP1, MRC2, CLTCL1, CNKSR3, LTK, HECTD4, PLIN2, LOC100129831,
LOC100507033, DSE, CPLANE2, UBTF, CYTH1, TRMT2A, ACMSD, GPA33, DHRSX, GSE1, BMAL1, SRRT, ARHGAP32, RAB2B, KIF3C, IREB2, GORASP1, CNOT4, ST3GAL5, MAK, IGFBPL1, PLEKHG4, RIN3, DCTN1-AS1, OLFM1,
MYO15B, ARFGEF3, AMIGO1, SLC9A3, LY6H, COBLL1, MAP4K4, PFN1, CAPN6, GPR161, LRSAM1, HLA-G, DTNA, CD300C, VPS52, ROBO1, CCNB1, LINC00421, SULT2A1, LINC00307, ITGAX, NYNRIN, CMAHP, PCDH7, MYO1D
